Organism: Homo sapiens
Source: Harmonizome dataset Carcinogenome Chemical Perturbation Carcinogenicity Signatures
Set type: small molecule perturbation
Association: gene-small molecule perturbation associations by differential expression of gene following small molecule perturbation
Measurement: gene expression by L1000 assay

Increased expression (80):
ELAC2, NCK2, STAP2, MAMLD1, TESK1, HMGA2, TBPL1, MMP2, ANAPC10, YTHDF1, ZAP70, NOL3, EGR1, OXSR1, UCP2, PHKA1, COQ10B, DDX10, SPRY2, CRABP2, GPC3, SPRED2, MTM1, PTPN1, LSM14B,
PUDP, THBD, UCKL1, ECH1, TTC19, IL1B, MAOB, CLIC2, CPB1, TMEM267, IKZF1, HMGXB4, VAMP4, PHC2, LSM8, USP13, SEPTIN10, RSF1, BCAR3, KDM7A, SOWAHC, G0S2, RTN4, SLC6A14, MCFD2,
SLC39A6, SNRNP27, MTHFD2L, GPATCH2, DGAT1, UBE2K, PRKRA, IRS1, ADAMTS3, MFSD6, RGPD1, GRID1, CAMTA2, SPRY4, PNKP, DUSP4, EOLA1, SIN3B, HNRNPH3, CLCC1, UVRAG, CTSO, ACADVL, DVL1, DKK2,
PPARG, ZNF514, NLRP4, WAPL, EEF1AKMT3

Decreased expression (74):
- GADD45B (growth arrest and DNA damage inducible beta)
- COG4 (component of oligomeric golgi complex 4)
- PSMG1 (proteasome assembly chaperone 1)
- HOXA5 (homeobox A5)
- YARS2 (tyrosyl-tRNA synthetase 2)
- WASHC4 (WASH complex subunit 4)
- CCNB1 (cyclin B1)
- DNM1L (dynamin 1L)
- MRPS2 (mitochondrial ribosomal protein S2)
- PCNA (proliferating cell nuclear antigen)
- GTPBP8 (GTP binding protein 8)
- RPA3 (replication protein A3)
- ACAA1 (acetyl-CoA acyltransferase 1)
- DNAJB1 (DnaJ heat shock protein family (Hsp40) member B1)
- ASB6 (ankyrin repeat and SOCS box containing 6)
- COMMD9 (COMM domain containing 9)
- CD81 (CD81 molecule)
- HERC6 (HECT and RLD domain containing E3 ubiquitin protein ligase family member 6)
- HSPA1A (heat shock protein family A (Hsp70) member 1A)
- GRWD1 (glutamate rich WD repeat containing 1)
- SNRNP25 (small nuclear ribonucleoprotein U11/U12 subunit 25)
- C1QBP (complement C1q binding protein)
- COX6A1 (cytochrome c oxidase subunit 6A1)
- DBNDD1 (dysbindin domain containing 1)
- DNAJC15 (DnaJ heat shock protein family (Hsp40) member C15)
- ZSCAN5A (zinc finger and SCAN domain containing 5A)
- CSTF2 (cleavage stimulation factor subunit 2)
- SNRPF (small nuclear ribonucleoprotein polypeptide F)
- ATP8B4 (ATPase phospholipid transporting 8B4 (putative))
- FAIM (Fas apoptotic inhibitory molecule)
- KIFC3 (kinesin family member C3)
- CTSF (cathepsin F)
- CDS2 (CDP-diacylglycerol synthase 2)
- MISP (mitotic spindle positioning)
- MTX1 (metaxin 1)
- HOXA4 (homeobox A4)
- HOXA10-HOXA9 (HOXA10-HOXA9 readthrough)
- UNG (uracil DNA glycosylase)
- MED21 (mediator complex subunit 21)
- TKT (transketolase)
- DDB2 (damage specific DNA binding protein 2)
- ABHD4 (abhydrolase domain containing 4, N-acyl phospholipase B)
- CD9 (CD9 molecule)
- SLC39A1 (solute carrier family 39 member 1)
- ZFY (zinc finger protein Y-linked)
- R3HCC1 (R3H domain and coiled-coil containing 1)
- ILK (integrin linked kinase)
- SINHCAF (SIN3-HDAC complex associated factor)
- TBK1 (TANK binding kinase 1)
- INTS5 (integrator complex subunit 5)
- KIF3C (kinesin family member 3C)
- USP5 (ubiquitin specific peptidase 5)
- STMN1 (stathmin 1)
- ELF3 (E74 like ETS transcription factor 3)
- COTL1 (coactosin like F-actin binding protein 1)
- TRIAP1 (TP53 regulated inhibitor of apoptosis 1)
- TTC27 (tetratricopeptide repeat domain 27)
- ERP29 (endoplasmic reticulum protein 29)
- GNG3 (G protein subunit gamma 3)
- PRR15L (proline rich 15 like)
- ECSIT (ECSIT signaling integrator)
- PSMB5 (proteasome 20S subunit beta 5)
- RNF34 (ring finger protein 34)
- PYDC1 (pyrin domain containing 1)
- MCM6 (minichromosome maintenance complex component 6)
- CAPRIN2 (caprin family member 2)
- CHCHD7 (coiled-coil-helix-coiled-coil-helix domain containing 7)
- AKTIP (AKT interacting protein)
- PHB1 (prohibitin 1)
- WDR74 (WD repeat domain 74)
- NABP2 (nucleic acid binding protein 2)
- PPM1H (protein phosphatase, Mg2+/Mn2+ dependent 1H)
- FAIM2 (Fas apoptotic inhibitory molecule 2)
- BSCL2 (BSCL2 lipid droplet biogenesis associated, seipin)

Set: CRCGN015_MCF10A.TP53.M_24H:B23
5-(4-{2-[methyl(2-pyridinyl)amino]ethoxy}benzyl)-1,3-thiazolidine-2,4-dione 34.95 um perturbation at 24 h in MCF10A.TP53.M (Carcinogenome)
